# 17beta-estradiol_mouse_stomach_GSE29715_ligand:128

Organism: Mus musculus
Source: Enrichr library Ligand Perturbations from GEO
Set type: genes differentially expressed after treatment with a ligand
Resource: http://www.ncbi.nlm.nih.gov/geo/

Up-regulated or higher (337):
Fmc1, Gm32819, Atp5mj, Acaa2, Aco2, Acta2, Actg2, Ada, Akr1a1, Anapc13, Anapc5, Anpep, Apoa1, Asprv1, Atp1b1, Atp4a, Atp4b, Atp5f1c, Atp5if1, Atp5mc2, Atp5mg, Atp5pd, Atp5pf, Atp5po, Atxn2l,
B230369F24Rik, B2m, BC100530, Bpifb1, Btf3, C3, Calm2, Casp1, Casp6, Cblif, Cd177, Cd24a, Cd52, Cd74, Ceacam10, Celsr1, Cfb, Chchd10, Chga, Chgb, Chia1, Ckmt1, Clasrp, Clic6, Clps,
Cluh, Cnfn, Cnn1, Cnn3, Cotl1, Cox4i1, Cox5b, Cox6a1, Cox6c, Cox7a1, Cox7a2, Cox7b, Cox8a, Coxfa4, Crct1, Cst3, Csta1, Ctdsp1, Cyp2s1, Dbp, Dcn, Ddost, Ddx5, Echs1, Eci1,
Eef1a1, Eef1b2, Eef1g, Eif3g, Eif3h, Eif4ebp2, Elovl1, Eml2, Erdr1x, Evpl, Ezr, Fabp3, Fam234a, Fam25a, Fau, Fbl, Fcgbp, Fhl1, Flg, Flna, Fxyd3, Gale, Gas5, Gas6, Gbp2,
Ghrl, Gkn2, Gkn3, Gm10653, Gm12191, Gpt, Grn, Gsdmc, Gsdmc2, Gsdmc3, Gsn, Gstm2, H2-Aa, H2-Ab1, H2-D1, H2-DMa, H2-DMb1, H2-K1, H2-K2, H2-Q4, Hcfc1r1, Higd2a, Hmgn2, Hsd17b10, Hspb1,
Idh3g, Ifi27, Ifi27l2b, Ifitm3, Igfbp7, Igtp, Iigp1, Il11ra1, Il17rc, Irgm2, Itpr3, Jchain, Kcne2, Kcnq1, Klf4, Kprp, Krt1, Krt10, Krt5, Krtdap, Lap3, Lce1a1, Lce1b, Lce1c, Lce1d,
Lce1e, Lce1f, Lce1i, Lce3c, Lce3f, Ldhb, Lgals1, Lgals2, Loricrin, Lrrc26, Ltbp4, Ly6c2, Lypd3, Malat1, Mapk13, Mat2a, Mboat1, Mex3b, Mgp, Mif, Mknk2, Mrpl33, Mrpl51, Mrps16, Mrps34,
Mt4, Myh11, Myl6, Myl9, Mylk, Naa38, Naca, Naxe, Ndufa1, Ndufa13, Ndufa2, Ndufa5, Ndufb10, Ndufb11, Ndufb2, Ndufb4, Ndufb6, Ndufb7, Ndufb8, Ndufb9, Ndufc2, Ndufs3, Ndufs5, Ndufs7, Ndufv1,
Neat1, Nedd4, Nkx6-3, Npdc1, Npm1, Ogn, Oxct1, Pabpc1, Pbxip1, Pcbd1, Pcdhga9, Pdlim4, Perp, Pglyrp1, Phpt1, Gpi1, Pinx1, Pisd-ps3, Pitx1, Pla2g1b, Ppdpf, Psmb10, Psmb4, Psmb8, Psmb9,
Psme1, Psme2, Ptprz1, Pycard, Rabac1, Rep15, Rn18s, Rnf187, Rnpepl1, Rpl10, Rpl10a, Rpl11, Rpl12, Rpl13, Rpl15, Rpl17, Rpl18, Rpl18a, Rpl22, Rpl22l1, Rpl23, Rpl23a, Rpl24, Rpl27, Rpl28,
Rpl3, Rpl30, Rpl32, Rpl35, Rpl35a, Rpl36, Rpl36a, Rpl36al, Rpl37, Rpl37a, Rpl38, Rpl41, Rpl5, Rpl6, Rpl7, Rpl8, Rpl9, Rplp1, Rplp2, Rps10, Rps11, Rps15, Rps15a, Rps16, Rps18,
Rps19, Rps2, Rps20, Rps21, Rps23, Rps27, Rps27a, Rps28, Rps29, Rps3a1, Rps4x, Rps5, Rps7, Rps8, Rsrp1, S100a9, Sack1e, Sbsn, Scgb3a1, Sdhc, Sem1, Serf2, Slc25a4, Slc25a5, Slc4a2,
Slpi, Slurp1, Smdt1, Snrpg, Sod2, Sparcl1, Sprr2d, Sprr3, Srsf2, Sult1c2, Tagln, Tapbp, Tff1, Tgtp1, Tmem151a, Tmem223, Tnni2, Tpm2, Tpm4, Tpt1, Trp53inp2, Tst, Uba52, Ubb, Ubd,
Uqcc3, Uqcr10, Uqcr11, Uqcrb, Uqcrc1, Uqcrh, Uqcrq, Vil1, Vps28, Vsig1, Wars1, Reg1

Down-regulated or lower (263):
Rab5if, Arln, 2200002D01Rik, 3000002C10Rik, S100a7l2, Acox1, Actg1, Actr3, Agpat4, Agr2, Ahsa1, AI661453, Akr1b8, Aldoa, Anxa10, Anxa2, Anxa3, Ap1s1, Apoe, Aprt, Aqp3, Arf1, Arpc1b, Atp5f1b, Atp5mc3,
Bcl3, Bglap, Bglap3, Bok, Bsg, Capg, Cbr1, Cbr2, Cbr3, Ccl20, Ceacam1, Ces2b, Ces2c, Cgref1, Chchd2, Chmp4b, Cib1, Cidec, Cisd1, Clca1, Cldn7, Clu, Cnih1, Col18a1, Cox5a,
Cpt2, Creld2, Cst13, Ctsb, Ctsd, Cwh43, Cxcl14, Cyp2c65, Cyp2c66, Dad1, Dbi, Ddit4, Degs2, Dmbt1, Dnaja1, Dnajb1, Efhd2, Eif1, Epb41l4b, Ephx2, Esd, Ethe1, Fabp4, Fam3b, Fam3c,
Fth1, Ftl1, Ftl2-ps, Gapdh, Gclc, Gkn1, Gm11545, Gng5, Golm1, Gpd1, Gprc5a, Gpx1, Gpx2, Gsta1, Gsta2, Gsta3, Gsta4, Gstm1, Gstm3, Gstp1, H1f2, H1f8, H2ac1, H2bc12, H2bc14,
H2bc4, H4c14, H4c4, H4c6, Hacd3, Hba-a1, Hba-a2, Hint1, H2ac10, H2ac23, H3c14, H2bc26, Hmga1, Hmgcl, Hsd17b11, Hsp90aa1, Hsp90b1, Hspa1a, Hspa5, Hspa8, Hspd1, Hsph1, Il33, Krt18, Krt19,
Krt20, Krt7, Krt8, Lamc2, Lars2, Ldha, Lgals3, Lgals3bp, Lgals4, Lgals6, Lrg1, Lsr, Lxn, Ly6d, Ly6e, Ly6k, Lypd8, Lyz2, Macc1, Mdh2, Mfge8, Mgst2, Mgst3, Mia2, Misp,
Mogat1, Mogat2, Mogs, Mt1, Mt2, Muc5ac, Myl12b, Ndrg1, Nqo1, Ca2, Nupr1, Oasl1, Oaz1, P4hb, Paox, Pdcd6, Pde1a, Pdlim1, Pepf, Pgc, Pgd, Pgk1, Phgr1, Phlda1, Plac8,
Plaur, Plin2, Plscr1, Por, Pparg, Prap1, Prdx1, Prdx6, Prr13, Prxl2a, Psapl1, Psca, Psmd3, Ptgr1, Rab9, Rack1, Ran, Rhoc, Ripk3, Rn28s1, Rpl13a, Rpl26, Rpl7a, Rps14, S100a10,
S100a11, S100a14, S100a6, S100g, Scd2, Sdcbp, Sdcbp2, Sec61g, Sema7a, Serinc2, Sh3bgrl3, Shisa5, Slc25a1, Slc39a4, Smim22, Sod1, Sparc, Sprr1a, Sprr2a1, Sprr2b, Sprr2e, Sprr2k, Sptssb, Sqor, Sqstm1,
Sra1, Sumo1, Suox, Tagln2, Taldo1, Tcf23, Tesc, Tff2, Tgm2, Tgoln1, Timm8b, Tm9sf3, Tmbim6, Tmed10, Tmem54, Tmsb10, Tmsb4x, Tnfrsf12a, Tspan1, Tspan13, Tspan6, Tspan8, Tspo, Tuba1c, Tuba4a,
Tubb5, Tubb4b, Txnrd1, Ubc, Ugdh, Ugt1a6b, Vdac3, Vnn1, Vsig2, Vti1b, Wfdc2, Zfpm1, Zyx

Study: GSE29715
